# GPR111 knockdown 96h PC3

Organism: Homo sapiens
Source: Enrichr library L1000 Kinase and GPCR Perturbations
Set type: genes differentially expressed after knockdown, knockout, mutation or overexpression of the named gene
Resource: https://clue.io/

Up-regulated or higher (300):
CYP11B2, KLF3, TJAP1, MAPK4, H4C7, SLC4A5, PRPF19, OR2H1, IL15RA, NCDN, FGF21, PCDHGB5, CSTPP1, ESM1, LOC202181, HLA-DQB1, CRMP1, BNC1, ATN1, AATF, PPP1R11, CEACAM4, CASP2, EPB41L4A, BLVRA,
DENND6B, BTN3A1, DCTN1, ERN1, RARG, PABPC1, GBF1, SOCS1, HIF3A, GSK3B, KLHL12, NF1, CARS2, USP22, MAU2, MICOS10P1, LLPH, CDKN1A, GTF3C2, TMEM39B, HSPA6, CYB5R3, JUN, COXFA4L2, GJA4,
SNRK, MNT, EPB41L1, CELF1, SERPINI2, G6PC2, PRRG3, ZXDB, GDI1, MRPL9, DUSP21, TM9SF2, KLF7, IDH3G, FTL, ZNF154, RCVRN, AMPD3, KDM3A, ZBED4, EPS15, RXRG, DAPK2, PKN2, ANKRD6,
PLEKHA6, RSRP1, BRINP1, HECTD3, SH3GL2, POR, ZNF460, NBR2, RPL24, PSMF1, IRF9, CTSD, CDX4, PHF21A, DOCK9, MC3R, HIVEP1, TAP2, GPR12, PRKAR1B, NCR2, AFDN, MARK3, WDR48, CDKN2A-AS1,
C6orf47, ZNF345, TM4SF5, ACADL, IDUA, CHMP2A, ARSA, NCOA3, BTN2A3P, MARCHF5, RAB5IF, TRPC2, TBX6, NR5A1, NIPBL, FZD8, ZFP36, TNFSF14, MMP24, ZNF195, H1-1, TPT1, NSD1, CYP19A1, DLGAP4,
PUF60, PNMA1, PDGFB, ADCY1, SEC14L5, GBX1, PCDHGA8, FBXL18, ZNF3, COL5A3, BAX, B3GALT5, TCEA1, CDKL5, TAX1BP1, DSP, UBR2, SNTG2, SYNGR4, ZC2HC1A, LDB1, DOCK6, SEMA3B, CGGBP1, GHRH,
PLA2G1B, GPR4, FTH1, FOXC2, SMG6, CD163, ELSPBP1, C3orf36, KDM6B, PRMT2IP, TERF1, RBM41, IGKV1D-8, SLC7A2, POFUT2, GAB2, BRSK2, ARL8B, DDX41, PRDM14, TMEM151B, GUCY2F, CSF1, INHA, LIN28A,
CYBC1, PRKCI, HLA-DOA, NRAS, TREML2, P2RY4, TBC1D22B, MAP3K11, SMNDC1, DCAF8, CEP250, TMEM127, FNDC3A, PPP2R2D, PAFAH1B3, TRIB1, TGFBR1, MEAK7, PTK2B, TCIRG1, GNG4, LINC03124, SNX27, RNF2, GPRC5D,
PDGFA, KDM5A, AP3S1, NOTCH4, KDM5B, LOC441204, LILRP2, MAPK8, SPTBN5, EDA, TET3, MCCC1, EDN1, IGKV1-5, CPNE6, SMG7, HUWE1, MAP2K7, SIN3B, CAMKV, AZIN1, SQSTM1, DRD2, SLC24A2, CNKSR1,
RPL3, EBF2, SH3GL1, DLX4, FSCN1, CCDC33, EPS15L1, CBLB, SLC12A6, TCF20, SOX4, ACKR5, DRP2, ELL, OTOR, ACTA2, MTMR12, TMEM208, HHLA1, ACTR1A, ATG101, IGLV6-57, EHD2, THOC2, COL7A1,
MOS, NFATC1, SLCO1A2, CCDC82, DRC11, SHANK2, KIR2DL4, SELENOP, TES, KAZN, TRADD, MRTFA, CACNA1E, ZNF669, TBC1D22A, CASP10, CARS1, GOLGA8G, PHLDB1, CCDC92, TIGAR, ZNF212, NDUFS2, EYA2, PDE2A,
NEUROG2, GPR6, HAPLN2, RBM3, IER3, ATXN3, LRRK1, TBX5, PTGIR, CTIF, WNT7A, SEC24B, SLC34A1, RAB3GAP1, ZNF133, ZNF117, CCDC6, ZSWIM1, RBM42, CFDP1, SNX13, PUM1, SCARB2, SERINC3, ZNF337

Down-regulated or lower (300):
ABCB1, ABCC8, ACLY, ACTR8, ADAM20, ADK, ADPGK, ADRA1A, AKAP4, AKAP7, ANAPC5, APBB2, APOBEC3F, ASB13, ASPM, AURKA, B4GALNT1, B4GALT7, BAG2, BIN3, BIRC5, BLMH, BLTP3B, BMPR1A, BRCA1,
BSCL2, BTBD1, C11ORF48, C9, CADPS, CAPN2, CAPRIN2, CASC3, CBR3, CCDC106, CCDC70, CCDC9, CCNA2, CDC45, CDK1, CDK4, CDK5RAP1, CENPF, CENPO, CEP76, CHAF1B, CHRNA10, CHST10, CHST11, CKAP2,
CLOCK, CLUHP3, CNGB3, COL13A1, COPB2, CPEB3, CREB3L1, CT55, CTRB2, CUL1, CXCR6, CYP3A5, CYP4F3, DALRD3, DBF4, DCUN1D4, DDO, DDX28, DDX46, DEK, DGCR5, DHX29, DONSON, DPP3, DR1,
EGR4, EIF2B1, ELAC1, ELAVL1, ELK4, EML3, ENOPH1, EPHX2, EPM2A, EPN2, ERC2-IT1, ETFB, EVI5, EXOSC2, FAH, FAM169A, FANCG, FGF8, FLT3LG, FMO1, FUZ, GART, GET3, GINS4, GJA3,
GLCE, GLE1, GNB5, GNPDA1, GOLGA3, GOSR2, GP6, GPC5, GPN3, GRIK2, GRK1, GRM7, GSS, GZMA, H2AX, H2BC15, H3C11, HADH, HMGCS1, HMMR, HOXC5, HSF2, IARS2, INTS14, INTS3,
JPH2, KARS1, KAT2A, KAT8, KIF2C, KLHL23, KLK13, LBR, LDHB, LIMD2, LOC100507284, LOC440792, LPAR2, LRP1B, MATN4, MBD4, MCCC2, MCM2, MCM3, MCM4, MCM6, MEPCE, METTL2B, MKI67, MLXIPL,
MNAT1, MPHOSPH9, MRPL46, MRPS16, MTNAP1, MTOR, MYBL2, NCAPH, NDST4, NDUFAF5, NECTIN1, NEK1, NEK2, NEK4, NPY5R, NR1H4, NRXN1, NSD2, NSL1, NUDT15, NUP85, NUSAP1, ODAM, OGFRL1, OGG1,
ORC2, P3H4, PARP1, PARP2, PARPBP, PAX3, PAXBP1, PCDHGC3, PCLAF, PCNA, PCNT, PCYT2, PDCD5, PDXDC1, PFN1, PHAF1, PHB1, PIMREG, PIN1, POFUT1, POLE, POLR3F, POP7, PPIA, PPM1G,
PPP1CA, PPP2R3C, PRC1, PRDX6, PRIM1, PRMT3, PRPF31, PRRC2B, PRSS22, PSMD3, PWP1, PXMP2, RACGAP1, RAD51, RAE1, RALB, RAN, RCAN3, RECQL, RFC2, RFC3, RIF1, RLIG1, RND3, RNLS,
ROBO3, RPA1, RPIA, RPS15A, RPS24, RRM1, RRP1B, RSRC1, SCLY, SELE, SFI1, SFXN1, SH3GL3, SLC11A2, SLC19A1, SLC2A6, SLC2A8, SMC1A, SMIM8, SNAPC5, SNRPD3, SNTB2, SNX6, SORCS3, SOX30,
SPACA1, SPAG9, SUOX, SUV39H1, SYNGR2, SYNJ1, TACC3, TAF5L, TASOR, TAT, TATDN2, TDG, TEDC2, THOC6, TIMELESS, TK1, TM2D3, TMEM100, TMEM243, TNPO2, TRA2B, TRAF3, TRGV5, TRIM9, TTK,
TUBB, TXNRD1, TYK2, UBA5, UBR7, USP1, USP10, USP24, USP7, WASHC3, WDR6, WWOX, XPO1, XRCC3, YAF2, YKT6, ZDHHC6, ZFP2, ZFP64, ZNF248, ZNF253, ZNF385D, ZNRF4, ZW10, ZWINT
